Organism: Homo sapiens
Source: Harmonizome dataset CMAP Signatures of Differentially Expressed Genes for Small Molecules
Set type: small molecule perturbation
Association: gene-small molecule associations by differential expression of gene following small molecule perturbation
Measurement: gene expression by microarray

Increased expression (100):
ABCC3, ADAMTSL4, ARTN, ATF3, BATF3, BBS9, BHLHE40, C3orf18, CAMK1, CD52, CHAC1, CLCN6, CLDN17, CLEC7A, CXCL8, DCAF4, DDIT3, DDIT4, DDX60, DENND5B, DNAJB9, DSC3, DUSP1, DUSP4, EFNA1,
EGR1, EGR2, EIF2S2, EPHB6, EXPH5, FCER1A, FLJ42627, FLOT1, FOS, FOSL2, GEM, GLYR1, H2BC11, HCAR3, HERC5, HERPUD1, HIVEP3, HMGCS1, HMOX1, HSPA6, HSPB3, HYAL1, ICAM1, IFIT1, IFIT2,
INHBA, INHBE, INSIG1, IRF1, ISG20, JUN, JUNB, KIZ, KLF2, KLF6, KLHL24, LCOR, LEPR, LPIN1, MAFF, MCTP1, MMP13, N4BP2L2-IT2, NFKBIB, NRG2, OASL, OGA, PCDHB13, PMAIP1, PPP1R15A,
PPP2R1B, PTPN21, RIGI, RNASE4, RND1, SEMA3B, SETBP1, SLC16A3, SLC1A4, SLC7A11, SPRY4, TBC1D22A, TEX14, TIMP3, TLR5, TNFAIP3, TRD, TRIM2, VIPR2, VN1R1, WIPI1, XYLB, ZNF165, ZNF224, ZNF484

Decreased expression (100):
- SEMA4D (semaphorin 4D)
- SCML2 (Scm polycomb group protein like 2)
- MAP3K6 (mitogen-activated protein kinase kinase kinase 6)
- SH2D4A (SH2 domain containing 4A)
- CDADC1 (cytidine and dCMP deaminase domain containing 1)
- FLT4 (fms related receptor tyrosine kinase 4)
- PLXNA3 (plexin A3)
- CYP27B1 (cytochrome P450 family 27 subfamily B member 1)
- FAM53B (family with sequence similarity 53 member B)
- PLCB3 (phospholipase C beta 3)
- PIGQ (phosphatidylinositol glycan anchor biosynthesis class Q)
- TRAPPC14 (trafficking protein particle complex subunit 14)
- LYPD1 (LY6/PLAUR domain containing 1)
- ABCG1 (ATP binding cassette subfamily G member 1)
- SLIT2 (slit guidance ligand 2)
- ZBTB25 (zinc finger and BTB domain containing 25)
- B3GNT3 (UDP-GlcNAc:betaGal beta-1,3-N-acetylglucosaminyltransferase 3)
- PDZRN3 (PDZ domain containing ring finger 3)
- TGFBR3 (transforming growth factor beta receptor 3)
- SLN (sarcolipin)
- SIX1 (SIX homeobox 1)
- DYSF (dysferlin)
- DUSP2 (dual specificity phosphatase 2)
- FRMD1 (FERM domain containing 1)
- B9D2 (B9 domain containing 2)
- CEP97 (centrosomal protein 97)
- INPP5E (inositol polyphosphate-5-phosphatase E)
- MANSC1 (MANSC domain containing 1)
- DGKE (diacylglycerol kinase epsilon)
- WDR18 (WD repeat domain 18)
- EMSY (EMSY transcriptional repressor, BRCA2 interacting)
- TK1 (thymidine kinase 1)
- COCH (cochlin)
- NES (nestin)
- CXADR (CXADR cell adhesion molecule)
- CATSPERZ (catsper channel auxiliary subunit zeta)
- KREMEN2 (kringle containing transmembrane protein 2)
- RAB30 (RAB30, member RAS oncogene family)
- ZNF862 (zinc finger protein 862)
- PRRG4 (proline rich and Gla domain 4)
- SGTA (small glutamine rich tetratricopeptide repeat co-chaperone alpha)
- TUBA4A (tubulin alpha 4a)
- CIDEC (cell death inducing DFFA like effector c)
- PDK1 (pyruvate dehydrogenase kinase 1)
- IFNAR1 (interferon alpha and beta receptor subunit 1)
- PAIP2B (poly(A) binding protein interacting protein 2B)
- POMT2 (protein O-mannosyltransferase 2)
- EOGT (EGF domain specific O-linked N-acetylglucosamine transferase)
- FANCC (FA complementation group C)
- PCDHGB5 (protocadherin gamma subfamily B, 5)
- MAMLD1 (mastermind like domain containing 1)
- POLR1HASP (POLR1H antisense, pseudogene)
- FBXL2 (F-box and leucine rich repeat protein 2)
- HS3ST3A1 (heparan sulfate-glucosamine 3-sulfotransferase 3A1)
- ENO2 (enolase 2)
- PYCR3 (pyrroline-5-carboxylate reductase 3)
- C10orf88 (chromosome 10 open reading frame 88)
- FAM86C1P (family with sequence similarity 86 member C1, pseudogene)
- LMBR1L (limb development membrane protein 1 like)
- A4GALT (alpha 1,4-galactosyltransferase (P1PK blood group))
- SLC20A2 (solute carrier family 20 member 2)
- HNRNPA3P1 (heterogeneous nuclear ribonucleoprotein A3 pseudogene 1)
- CUL9 (cullin 9)
- SMTN (smoothelin)
- SNTA1 (syntrophin alpha 1)
- GNL1 (G protein nucleolar 1)
- LIN7A (lin-7 cell polarity scaffold A)
- SP1 (Sp1 transcription factor)
- PAQR6 (progestin and adipoQ receptor family member 6)
- MBTPS2 (membrane bound transcription factor peptidase, site 2)
- GPRIN2 (G protein regulated inducer of neurite outgrowth 2)
- ZNF286A (zinc finger protein 286A)
- TTLL12 (tubulin tyrosine ligase like 12)
- C1orf35 (chromosome 1 open reading frame 35)
- RPH3AL (rabphilin 3A like (without C2 domains))
- CHEK2 (checkpoint kinase 2)
- KANSL1L (KAT8 regulatory NSL complex subunit 1 like)
- SUV39H2 (SUV39H2 histone lysine methyltransferase)
- EHHADH (enoyl-CoA hydratase and 3-hydroxyacyl CoA dehydrogenase)
- NRGN (neurogranin)
- ZBED1 (zinc finger BED-type containing 1)
- ZNF34 (zinc finger protein 34)
- STK16 (serine/threonine kinase 16)
- LYRM9 (LYR motif containing 9)
- TICAM1 (TIR domain containing adaptor molecule 1)
- MAP1S (microtubule associated protein 1S)
- GABRB2 (gamma-aminobutyric acid type A receptor subunit beta2)
- NUDT18 (nudix hydrolase 18)
- RPAP1 (RNA polymerase II associated protein 1)
- RTL10 (retrotransposon Gag like 10)
- MMP15 (matrix metallopeptidase 15)
- CHST10 (carbohydrate sulfotransferase 10)
- MCC (MCC regulator of Wnt signaling pathway)
- BGLAP (bone gamma-carboxyglutamate protein)
- RALGPS1 (Ral GEF with PH domain and SH3 binding motif 1)
- SLC26A6 (solute carrier family 26 member 6)
- VGF (VGF nerve growth factor inducible)
- RPL13P5 (ribosomal protein L13 pseudogene 5)
- P3H1 (prolyl 3-hydroxylase 1)
- MALL (mal, T cell differentiation protein like)

Gene set: fluspirilene-5008
